Organism: Homo sapiens
Source: Harmonizome dataset CMAP Signatures of Differentially Expressed Genes for Small Molecules
Set type: small molecule perturbation
Association: gene-small molecule associations by differential expression of gene following small molecule perturbation
Measurement: gene expression by microarray

Increased expression (99):
ABCA7, ADTRP, AFF1, ALDH1L1, APBA3, ARRB1, BAZ1B, BRF1, CALD1, CASP1, CD52, CLCA1, CNKSR2, CNOT3, CPD, CTBP2, DAAM2, DAB2, DBH, DHRS12, DOK2, DYNC1LI2, EFNA3, EMCN, FAM186A,
FARP2, FEZ2, FGFR3, FLJ11292, FRMD4B, GFER, GJA4, GLYR1, GNAS, GNRH1, GRK5, H2AC16, HLF, HOXD1, IFT122, ISL1, KITLG, KRT19P2, LMO1, LRCH1, LRP1, MDFI, NALF1, NIPAL2, OXCT2,
PCM1, PDE4C, PLD1, PLEKHO2, PMAIP1, PPM1F, RAB3D, RARG, REPS1, RFTN1, RGS1, RGS14, RNASEH2B, ROCK2, RPGRIP1L, RPS14, RTEL1, SDC3, SIGLEC6, SIK2, SLC66A1, SMARCA1, SOCS3, SOS2, SPDEF,
SSPN, SYN2, TAF6L, TAT, TBC1D17, TBX6, TESC, TGFB2, TIMELESS, TLE1, TMEM212, TMEM259, TNFAIP2, TNFRSF11B, TNFSF9, TNS1, TRA, TUBA3C, VAC14, VPS37A, VPS50, WDR55, YIF1B, ZKSCAN5

Decreased expression (99):
ABCB7, ABHD18, ABLIM3, AR, ARHGEF10L, ATAD5, ATP8B2, BBC3, BCAS1, BEX4, BICRA, C1orf159, C5, CAMTA2, CEBPA, CLDN15, CLSPN, CTNNBIP1, DUSP8, ELOVL4, F3, FBXL15, FLCN, FOXC1, FOXRED2,
FUT1, FUZ, GBF1, GMIP, GNL1, GNL3LP1, GUSBP3, HAUS6, IL4R, INF2, IREB2, KAT2A, LRFN3, LRP5L, MAN2C1, MON1B, MRM1, MRPL44, NABP2, NDRG1, NES, NLK, NPIPB15, OPA3, OXTR,
PACS1, PCDHGB5, PDPR, PIM2, PPP1R26, PTCD2, QTRT1, RAB5B, RAD54L2, RANBP10, RIBC2, RNASEL, RNF2, RPAP2, SAMD9, SAV1, SCAI, SCD5, SCG2, SHPK, SLC16A2, SLC35C1, SLC8B1, SMTN, SPATS2,
SPIDR, SPINK4, STARD5, SYT17, TEP1, TESK2, TEX2, TMEM160, TOPORS, TRMT2A, VPS39, WDR62, XKR8, XYLT2, ZBTB3, ZBTB39, ZBTB48, ZBTB6, ZNF573, ZNF611, ZNF721, ZNF816, ZNHIT2, ZXDC

Gene set: pirenzepine-7226
